Set: GSE164483 2 V 0 VENETOCLAX MOUSE
Species: Mus musculus
Database: Enrichr library RummaGEO DrugPerturbations 2025
Study: GSE164483
Set type: genes differentially expressed after treatment with a drug or compound
Resource: https://rummageo.com/

Up-regulated or higher (1457):
Aacs Aak1 Aars1 Abcb9 Abcf2 Abcg2 Abhd13 Abhd2 Ablim1 Acadsb Acer2 Acin1 Acsf3 Acsl1 Acsl3 Acvr1b Acvr1c Acvr2a Acvrl1 Adam15 Adamts14 Adamts3 Adamtsl4 Adat1 Adcy6
Adcy9 Add3 Adgre5 Adgrg4 ADH1C Adi1 Adipor2 Adk Adora1 Adpgk Afap1 Aff4 Aftph Ager Agk Ago2 Ahcyl2 Akap10 Akap11 Akna Aldh2 Aldh5a1 Ambra1 Amigo2 Ampd3
Amz1 Angel1 Ank Ankhd1 Ankib1 Anks1 Ap1b1 Ap2a2 Ap3m1 Ap5b1 Apbb1ip Api5 Aplp1 Aplp2 Aqr Arap2 Arfgef1 Por Arhgap1 Arhgap15 Arhgap10 Arhgap22 Arhgap25 Arhgap29 Arhgap31
Arhgap5 Arhgef10 Arhgef11 Arhgef39 Arid1a Arid1b Arid2 Arid3a Arid3b Arid4b Arid5b Ark2n Arl15 Arl5a Armc3 Arrb1 Arrdc2 Arsb Art5 Asah1 Ascc3 Ascl4 Asdurf Ash1l Ass1
Asxl1 Atcay Ate1 Atf1 Atg3 Atg9b Atmin Atn1 Atp10a Atp13a2 Atp2a2 Atp2b1 Atp2c1 Atp4b Atp6v0a1 Atp6v1b2 Atp6v1d Atp7b Atp8b2 Atp9a Atxn10 Atxn7l1 Atxn7l3b Avil Axin2
Azin2 B4gat1 Bach2 Bag3 Baiap2l1 Baz2a Bbip1 Bcat2 Bcl11b Bcl2 Bcl2l1 Bcl2l14 Bcl3 Bcl9 Bclaf3 Bcorl1 Bex3 Bicral Birc2 Bltp3a Blvra Bmp2k Bmp7 Bmpr1a Bmpr2
Bnip2 Bphl Brd4 Brdt Btaf1 Btc Btg2 Btla Bzw2 C2cd5 Ca11 Cab39 Cacna1d Cacnb1 Cacnb3 Calcrl Camk4 Camsap2 Capg Capn2 Caprin1 Card9 Cars1 Casc3 Casp8
Cast Castor1 Cbr1 Cbx3 Cbx4 Cbx5 Cbx7 Ccdc170 Ccdc22 Ccdc87 Ccdc9 Ccnd2 Ccnd3 Ccng1 Ccnk Ccr8 Ccs Ccser2 Cd200r1 Cd247 Cd28 Cd2ap Cd37 Cd4 Cd40lg
Cd44 Cd47 Cd5 Cd53 Cd81 Cd9 Cdc42bpb Cdc42ep4 Cdc5l Cdh13 Cdh2 Cdh24 Cdipt Cdk2 Cdkn1b Cdkn2b Cdon Cdr2 Cds2 Cdyl2 Celf1 Celsr1 Cers6 Cflar Chac2
Chd3 Chdh Chl1 Chmp2a Chmp3 Chordc1 Chrm4 Chst10 Chst12 Chtf8 Cish Ckap4 Ckb Clic4 Clint1 Clip2 Cln8 Cltc Cmtm4 Cmtm6 Cnih4 Cnnm2 Cnot12 Cnot6l Cnst
Col11a2 Commd8 Copb1 Copg2 Coro1c Coro7 Cpeb2 Cpeb4 Cpm Cpne5 Cradd Creb3 Crebl2 Crem Crlf3 Crmp1 Crtc3 Crybg1 Csgalnact1 Csk Csnk1a1 Csnk1e Csrnp1 Ctcf Ctdsp2
Ctdspl Ctif Cttn Cul3 Cul4b Cyb561d1 Cyb5a Cyb5b Cybc1 Cyfip2 Cyld Cyp2s1 Cyp51 Cyria Cyth1 Cytip Daam1 Dag1 Dapk1 Dcaf5 Dcst1 Dcst2 Dctn6 Dcun1d1 Dcun1d2 Dcun1d3
Dcun1d4 Ddi2 Ddit4 Ddr1 Ddx19b Ddx5 Decr2 Dennd11 Dennd1b Dgka Dgkd Dgkz Dhcr24 Dhrs13 Dhx40 Dicer1 Dip2a Dip2c Dipk1a Disp1 Dkkl1 Dlg4 Dap3 Dnaaf9 Dnah12
Dnajb2 Dnajb5 Dnajc14 Dnajc4 Dnajc6 Dnmbp Dnph1 Dock4 Dok2 Dok4 Donson Dpf2 Dr1 Drc1 Dst Dstyk Dtnb Dusp10 Dusp11 Dusp5 Dynll2 Ecm1 Ecpas Edem3 Edrf1
Eed Eeig1 Efcab3 Efna4 Egln1 Ehbp1 Lbp Eif2ak3 Eif4e Eif4ebp2 Eif4g2 Elac1 Elmo1 Elmo3 Elovl5 Ensa Entpd6 Eogt Epas1 Epb41 Epb41l1 Ephb6 Ephx4 Eps15 Erc1
Esco1 Espn Esyt2 Etf1 Ets1 Ets2 Etv3 Exoc3 Exoc6 Exoc6b Exog Ext1 Extl3 Eya3 F13a1 F2rl3 Faah Faap100 Faap20 Fads6 Fam151b Fam168a Fam168b Fam186b Fam222a
Fam222b Fam234b Fam3c Fam53c Farp2 Fasl Fbxo17 Fbxo33 Fbxo34 Fcsk Fdft1 Fdps Fer1l6 Fgd3 Fhip2a Filip1l Fkbp1a Flna Flot2 Flt3l Flvcr1 Fmnl3 Fn3k Fndc10 Fnip1
Foxj2 Foxk1 Foxk2 Foxn3 Foxo1 Foxo3 Foxo4 Foxp3 Fpgt Frmd6 Frmd8 Frs2 Fsd1l Fuom Fyb1 G3bp2 Gabarapl2 Gale Galnt10 Galnt16 Galnt4 Galnt6 Galnt7 Galnt9 Gata1
Gata3 Gbx1 Gcat Gclm Gcm2 Gdf11 Gfod2 Ggps1 Ggt5 Gimap1 Gimap4 Glcci1 Glce Gmeb2 Gnai3 Gnb1 Gnb5 Gng12 Golph3 Gorasp1 Got1 Gpatch11 Gpkow Gpnmb Gpr132
Gpr155 Gpr157 Gpr162 Gpr183 Gpr34 Gpr83 Gpsm3 Gpt2 Grb2 Grn Grpel2 Gsdme Gse1 Gtf3c1 Gtpbp8 Gucd1 Gucy1a1 Gucy1b1 Gxylt1 Gypc GZMH H1f0 H2ac25 Hacd3 Hace1
Hapstr1 Has3 Hc Hcfc1 Hdac1 Hdac10 Hdac11 Hdac6 Heca Hectd2 Helz2 Hemk1 Hgs Hhat Hif1a Hint3 Hivep1 Hivep2 Hjurp Hmbox1 Hmgcr Hnrnph2 Hnrnpll Hoxa3 Hsbp1
Hsdl1 Hspa12a Hspbap1 Iars1 Ibtk Idh1 Idi1 IFI27L2 Ifi30 Ifih1 Ifit2 Ifnar1 Ifngr2 Ift81 Igfbp4 Igsf23 Igsf6 Igsf9b Ikzf1 Ikzf4 Il10ra Il17rb Il18bp Il1rl2 Il2ra
Il4ra Il6ra Il7r Impg1 Ino80d Inpp4a Inpp4b Inpp5a Inpp5f Inppl1 Ints4 Ints8 Ipo9 Iqgap2 Irak2 Irak3 Irf3 Isca1 Isg20 Itga6 Itga7 Itga9 Itgam Itgb2 Itgb3
Itih5 Itk Itm2a Itm2c Itpkb Itpr1 Itpr2 Itpripl1 Izumo1 Izumo1r Josd2 Jpt2 Kansl1 Kat2b Kat6b Kbtbd11 Kbtbd7 Kcnf1 Kcnip2 Kcnmb4 Kcnn4 Kctd17 Kctd20 Kctd6 Kdm5b
Kdm5c Kdm6b KIAA1614 Kif1b Kif5b Klc1 Klf6 Klhdc1 Klhdc2 Klhl18 Klhl3 Klhl5 Klhl9 Kmt2b Kmt5b Kpna1 Kpna4 Kpnb1 Krabd3 Kremen1 Krt10 Ksr1 L1cam Lamc3 Lamp1
Lancl2 Laptm4b Lasp1 Lats2 Lbh Lcp2 Ldah Ldb1 Ldha Ldhal6b Ldhb Ldlr Ldlrap1 Leo1 Leprotl1 Lgals7 Lgals9 Lgmn Lhpp Lif Lig3 Lig4 Lin54 Lipa Lmbrd1
Lmna Lnx2 Lonp2 Lonrf3 Lpar5 Lpcat1 Lpp Lratd2 Lrig1 Lrp10 Lrp8 Lrrc1 Lrrc27 Lrrc32 Lrrc3b Lrrc75a Lrrc8d Lrsam1 Lsr Lss Lta Ly6e Lyzl4 Lzts1 Lzts3
Maf Maged2 Man1c1 Mansc1 Map2k6 Map3k1 Map3k14 Map3k3 Map3k5 Map3k9 Map4k3 Map6 Mapk11 Mapk12 Mapk14 Mapk1ip1l Mapkapk3 Mars1 Mast2 Mat2a Max Maz Mbd6 Mbnl3 Mboat1
Mcl1 Mcm4 Mcmbp Mcu Mdfic Me2 Med13 Med13l Megf9 Mettl21a Mfhas1 Mfsd2a Mfsd6 Mgarp Mgrn1 Mia2 Mia3 Mical3 Micall1 Micu1 Mif4gd Mindy1 Mindy3 Mink1 Minpp1
Mis12 Mitf Mlec Mlh3 Mllt3 Mllt6 Mlxipl Mob1a Mob3b Mob4 Mon2 Morf4l2 Mpi Mpp2 Mpzl3 Mrgpre Mrps5 Msh6 Msl2 Msn Msrb2 Mtf1 Mthfd2 Mthfr Mtmr12
Mtmr3 Mtmr4 Mtss1 Mtx2 Mxd1 Mxi1 Myd88 Myh10 Myl4 Myo10 Myo18a Myo19 Myo1b Myo5a Myo6 Nab1 Nabp1 Nacc2 Nanos2 Nans Napepld Nars1 Nav1 Nav2 Nbn
Ncbp3 Nck2 Ncmap Ncoa2 Ncoa3 Ncoa6 Ncoa7 Ndrg2 Ndrg3 Neb Nek4 Nek7 Nfatc2 Nrf1 Nfe2l2 Nfix Nfya Ngly1 Nicn1 Nif3l1 Nipsnap2 Nlrx1 Npas2 Npepps Nr3c1
Nr4a1 Nrip1 Nrn1 Nsg2 Ntn1 Ntng2 Nuak2 Nudt4 Nufip2 Numb Nup153 Nup98 Nxpe3 Nyap1 Oat Opa3 Or10a4 Or4d5 Or4e2 Orai1 Osbp Osbpl9 Osgin1 Osm P2rx4
P2rx7 P2ry14 P4ha1 P4ha2 Pacs1 Pacsin2 Padi3 Padi4 Pafah1b1 Pafah2 Paip2b Pak2 Pals1 Pals2 Pank3 Parp11 Parp4 Patl1 Patz1 Pbrm1 Pbx2 pc Pcbp1 Pcbp4 Pcgf2
Pcgf5 Pck2 Pcnx1 Pcsk4 Pcyt1a Pcyt2 Pdcl3 Pde4d Pde8a Pdha1 Pdlim4 Pdpk1 Pecam1 Pex26 Pfkfb3 Pfkfb4 Pfkm Pgap6 Phc3 Phf1 Phf20l1 Phf3 Phldb1 Phldb3 Phlpp1
Phyh Pias2 Pigc Pigw Pik3c2b Pik3cb Pik3r1 Pik3r2 Pik3r5 Pim1 Pip4k2b Pip4p2 Pitpnc1 Pitpnm2 Pja1 Pkm Pkn1 Pkn2 Plaat3 Plat Plcl2 Plekha1 Plekha2 Plekha7 Plekha8
Plekhg2 Plin2 Plod1 Pls3 Plxna1 Plxnd1 Pnma8c Pofut1 Pofut2 Poldip3 Polg Polr1a Polr2a Pon2 Pop5 Pou6f1 Ppard Ppfia1 Ppig Ppm1b Ppm1j Ppm1k Ppm1m Ppp1cb Ppp1r11
Ppp1r13b Ppp1r16b Ppp1r18 Ppp1r3b Ppp1r3e Ppp1r9b Ppp2r1b Ppp2r5c Ppp4r1 Ppp4r2 Pprc1 Ppt1 Prdm1 Prdm16 Prdm2 Prdx2 Prdx4 Prickle1 Prkab2 Prkag2 Prkca Prkce Prkci Prkd2 Prkx
Prlr Prnp Pros1 Prr12 Prr14 Prrt2 Prxl2a Psen1 Psen2 Psip1 Pstpip2 Ptbp3 Tep1 Ptger4 Ptgfrn Ptgir Ptk2 Ptms Ptpn1 Ptpn13 Ptpn2 Ptpn3 Ptpn7 Ptpra Ptpre
Ptprf Pum2 Purb Pwwp2a Pwwp2b Pwwp3a Pxmp4 Pxylp1 Pycr1 Pygm Pygo2 Qser1 Rab10 Rab11fip4 Rab11fip5 Rab1a Rab20 Rab22a Rab23 Rab27a Rab33b Rab35 Rab3a Rab3gap1 Rab6a
Rabgap1l Ralgapb Ralgds Ralgps2 Ramp3 Ranbp10 Rap1b Rap2c Raph1 Rasal1 Rasgrp1 Rasgrp4 Rassf3 Rb1 Rbl1 Rbm14 Rbm15b Rbm38 Rbm4 Rbms1 Rbms2 Rcn1 Rcan3 Rcbtb1 Rcor3
Rcsd1 Rdh5 Rec8 Rere Resf1 Retreg1 Rev1 Rexo2 Rfk Rflnb Rgmb Rgs12 Rgs14 Rhbdf2 Rhbdl3 Rhoc Rhof Rin3 Ripor1 Ripor3 Rmp64 Rnase12 Rnf114 Rnf128 Rnf138
Rnf139 Rnf19a Rnf2 Rnf32 Rnf38 Rnf43 Sag Rnpepl1 Rock1 Rpa1 Rpp25 Rprd2 Rrn3 Rsbn1 Rsu1 Rtf1 Rubcn Runx1 Ryk S1pr2 Sall1 Sall2 Samhd1 Sardh Satb1
Sav1 Sbf2 Sc5d Scaf11 Scaf4 Scamp4 Scrib Scrn3 Scyl2 Sdc3 Sdcbp2 Sec11a Sec23a Sec23ip Sec24a Sec24c Sec63 Secisbp2l Selenoi Selenon Selenop Septin9 Serinc3 Sesn3 Sestd1
Setd1b Sf3a1 Sap130 Sfmbt2 Sfpq Sfrp2 Sft2d1 Sft2d2 Sgms1 Sgpl1 Sgpp1 Sh2d2a Sh2d4b Sh3bgr Sh3bp5 Sh3d19 Sh3glb1 Sh3rf1 Shc1 She Shisa7 Shoc2 Siah3 Sidt2 Sin3a
Sin3b Sipa1l1 Siral2 Sit1 Ski Skil Slamf1 Slc12a6 Slc15a1 Slc1a4 Slc1a7 Slc25a12 Slc25a23 Slc25a25 Slc25a37 Slc25a44 Slc26a1 Slc27a4 Slc29a3 Slc2a12 Slc30a1 Slc30a4 Slc31a2 Slc35a5 Slc35d2
Slc35h1 Slc39a11 Slc39a8 Slc39a9 Slc41a3 Slc44a1 Slc48a1 Slc49a4 Slc4a8 Slc68a1 Slc72a1 Slc7a3 Slc7a1 Slc7a8 Slc9a6 Smad3 Smad5 Smad7 Smarcc2 Smc6 Smchd1 Smcr8 Smg5 Smim13 Smurf1 Smurf2
Smyd4 Snap29 Snap47 Snn Snx14 Snx15 Snx27 Socs1 Socs2 Socs3 Son Sorcs2 Sord Sp1 Sp3 Spata2 Spata2l Specc1 Spef2 Spop Spring1 Spsb1 Sptssa Sqle Sqor
Srcap Add1 Srebf2 Srgap1 Srms Srpk1 Ssh2 Ssr3 St3gal2 St6gal1 St8sia1 St8sia4 St8sia6 Stag2 Stam2 Stambpl1 Stard10 Stard4 Stard5 Stat2 Stat3 Stat5b Stim2 Sting1 Stk26
Stk39 Stk4 Ston1 Stox1 Stra6 Stt3b Suco Sumf1 Supt7l Susd3 Susd6 Svil Swap70 Sycp2l Synj1 Synj2 Synrg Syp Sypl1 Sytl2 Syvn1 Tada2b Tada3 Taf1 Tafa3
Taok3 Tars1 Tars3 Tasp1 Tax1bp1 Tbc1d1 Tbc1d10a Tbc1d14 Tbc1d16 Tbc1d24 Tbc1d30 Tbc1d4 Tcf20 Tcf7 Tecpr1 Tent5c Tert Tes Tesc Tesk1 Tespa1 Tet3 Tex2 Tex26 Tgfbr2
Tgfbr3 Tgfbrap1 Tgif2 Tgm2 Tgm7 Thrb Tiam1 Tigar Tjp3 Tlk1 Tmbim4 Tmcc1 Tmcc3 Tmem106a Tmem127 Tmem143 Tmem154 Tmem156 Tmem170 Tmem184b Tmem268 Tmem273 Tmem63a Tmem63b Tmem64
Tmem65 Tmtc2 Tmub1 Tnfaip1 Tnfrsf18 Tnfrsf1a Tnfrsf25 Tnfrsf4 Tnfsf11 Tnfsf8 Tnip2 Tnks2 Tns4 Top1 Tor1aip1 Tpp2 Traf3 Traf5 Trak1 Tram1 Trappc10 Trat1 Treml2 Trib2 Trib3
Trim16 Trim24 Trim32 Trim35 Trim36 Trim50 Trim65 Trio Trpv6 Tsc22d1 Tsc22d3 Tsc22d4 Tsnax Tspan14 Tspan17 Tspan32 Tssc4 Ttbk2 Ttc1 Ttc27 Ttc39b Ttl Ttll1 Ttll12 Ttpal
Ttyh3 Tubb2a Tulp4 Twsg1 Txk Txnip Tyro3 Ubash3a Ube2d3 Ube2j1 Ube2l6 Ube2q2 Ube2v2 Ube3b Ube4a Uhmk1 Uimc1 Unc5a Uros Usp12 Usp33 Usp38 Usp45 Usp46 Usp53
Usp7 Vamp8 Vasn Vav3 Vegfa Vill Vipr1 Vps37b Vps53 Vrk1 Vwa8 Wapl Wasf2 Wbp1l Wdr12 Wdr26 Wdr44 Wdr82 Wdsub1 Wfs1 Wsb2 Wscd2 Wtap Xbp1 Xk
Xkr8 Xpo1 Xpo6 Xxylt1 Xylt1 Yme1l1 Ypel2 Ywhah Zar1 Zbed4 Zbtb11 Zbtb18 Zbtb2 Zbtb34 Zbtb37 Zbtb38 Zbtb4 Zbtb7b Zc3hav1 Zdhhc23 Zdhhc5 Zdhhc7 Zdhhc9 Zfand2a Zfp1
Zfp14 Zfp143 Zfp281 Zfp287 Zfp41 Zfp467 Zfp513 Zfp518a Zfp592 Zfp609 Zfp687 Zfp710 Zfp740 Zfp770 Zmat3 Zmiz1 Zmym2 Zmynd15 Zmynd8 ZNF280B ZNF384 ZNF558 ZNF597 ZNF623 Znfx1
Znrf1 Zscan10 Zscan20 Zscan26 Zswim8

Down-regulated or lower (1312):
Lhfpl1, Ctc1, Cuedc1, Myb, Plekhg3, Id3, B3gat3, Mppe1, Saxo6, Pa2g4, S100a10, Pdgfrb, Smpd2, Lpcat4, Wars2, Atosb, Sytl3, Usp44, C1qtnf6, Slc25a3, Col6a2, Men1, Trappc14, Rgcc, Ppp3ca,
Cacna2d2, Slc6a19, Fam13b, Tmem141, Samd3, Dmrta2, Atxn7l2, Zc3h7b, Selenoh, Zcchc18, Mrps16, HLA-DOA, Klhdc9, Pik3ap1, Fbxo30, Nim1k, Ccdc30, Acot9, Snapin, Maco1, Otud5, Nfrkb, H2ax, ZNF358, Lhfpl2,
Podnl1, Sharpin, Mical2, Fuca2, St6galnac4, S100a11, Nucleolin, Tagln2, Rae1, Rras2, Poldip2, Aagab, Maneal, Plekha5, Exosc6, Ankrd54, Cep57l1, Dnajc18, Prdm11, Adgrd1, Ccdc180, Mutyh, Sh2b1, Ildr1, Per2,
Atp1a1, Slc39a6, Prorp, Sbsn, Tbc1d2b, Cd68, Tspan3, Tbxa2r, Spire1, Mgst2, Wee1, Slc11a2, Disc1, Gramd1b, Nedd4, Tubb4a, Cdh10, Prob1, Rhebl1, Marveld1, Tgif1, Htra2, Agpat4, Slc35f2, Prkacb,
Igf2bp2, Limk2, Hk2, RABL2B, Eml3, Dpagt1, Trrap, Ssh3, Ubap2l, Bpnt2, Ncf1, Plce1, Comtd1, Cep162, Gabarapl1, Nbeal2, Myh3, Ggt7, Ifitm10, Rmnd5b, Rcl1, Ccdc69, Marchf3, Cfap410, Snx4,
Septin8, Tusc3, Vash1, Clec4f, Emc9, Limd1, Nmrk1, Wdr90, Appl2, Syt6, Nfam1, Sigirr, Dap, Jaml, Sell, Cep44, Rfx2, Slco3a1, Srek1, Pbx4, Alcam, Dlst, Cops3, Prmt5, Nt5dc2,
Pou2af1, Cd164, Myo5b, Ctsl, Hpdl, Rcn3, Selplg, Evi2b, Ppp1r1b, 2900026A02Rik, Haus3, Prelid2, Sh3tc1, Vwa7, Fam117a, Srgap3, Mcoln3, Cracr2a, Ahcy, Cxcr5, Acsbg1, Nde1, Heatr9, Iqce, Farsa,
Iqsec1, Copz1, Pald1, Mllt1, Usp20, Prr33, P3h4, Gprin3, Atp8a2, Enah, Pde7a, Hes6, Fyco1, Rims3, Cpd, Pgpep1, Rab29, Chpf, Bin2, Runx3, Kif20b, Zfp239, Prrt1, Crip3, Prss12,
Syde1, Rnase12, Tmem107, Gbe1, Tbc1d31, Lamtor4, Dpp4, Afdn, Ak3, Parp8, Abhd15, Hat1, Zyx, Tab1, Ralbp1, Smpd1, Cuedc2, Slc16a6, Tor3a, Ccnq, Chtf18, Stk17b, Ifnar2, Ybx3, Raver2,
Vegfb, Themis2, Baiap2, E2f5, Kif7, As3mt, Pdk3, Frmd4b, Chka, Nhp2, Ggta1, Galt, Sms, Cd7, Rilpl2, Tmem108, Susd1, Smarcal1, Stx1a, Lax1, Dse, Grap2, Kcna3, Fbll1, Scamp1, Socs5,
Zfp414, Rabep1, Slc25a13, St3gal6, Mcm5, Phlpp2, Tnrc6c, Wdtc1, Odc1, Mctp2, Zdhhc1, Entpd1, Cdc16, Ccr9, Dpcd, Lpar6, Spata6, Rragd, Cipc, Haspin, Prkar2b, Pgbd1, Btbd17, Ccdc24, Itgb1,
Shfl, Xdh, Magi2, Atad2, Notch3, Tapbpl, Cfap418, Lgals3bp, Chm, Srgn, Ube2i, Rnf135, Mr1, Glipr2, Pole, Trmt6, Aim2, Entrep3, Shmt2, Plcb4, Cd8b1, Neurl1a, Bcap29, Cerk, Efhd2,
Lrrc40, Tmem198, Usp28, Hip1r, Sbk1, Dock10, Ctsw, Mtg1, Pafah1b3, Adgrg5, Icam1, Plag1, Adgrb2, Ccdc163, Pgls, Trip13, Pusl1, Slc39a4, Degs1, IFI27L2, Smim36, Ankrd55, Rdh12, Cep250, Nup133,
Cdkn2c, Pdk2, Ogfrl1, Cux1, Msgn1, Ttc7, Myo7a, Nrg2, Iqcg, Becn1, Sh3kbp1, Maml3, Tbc1d7, Smpdl3b, Galnt2, Limk1, Tnfsf10, Ptpn22, Dusp22, Rnf149, Cdt1, Rbp1, Tex9, Gng2, Irgc,
Acap3, Runx2, Cdc42bpg, Spred1, Magohb, Man2a2, Glod4, Rnf213, Fut8, Borcs7, Crtc1, Kmt5c, Pcgf1, F2r, Reep1, Prex1, Cntrob, Axl, Mns1, Tbc1d10c, Cobll1, Olfml3, Wdr24, Zfp316, Mcm6,
Qtrt1, Mta3, Scrn2, Slbp, Tspan5, Kit, Lsp1, Rabl6, Chst14, Eif4ebp1, Myo1c, Ticam2, Ndor1, Ankrd10, Kirrel1, Arl3, Art1, Rab32, Ptgr2, Emilin1, Foxm1, Xkrx, Zfp593, Fancg, Niban3,
Jak1, Trpc4ap, Zscan18, Slc2a3, Orc6, Marcks, Celf2, Nlrc3, Atosa, Efemp2, Smoc1, Gpr15, Evl, Il12rb1, Trmt10a, Gfi1, Ankrd13d, Spindoc, Crtam, Snx9, Pgghg, Arhgap9, Pten, Hdac7, Fuca1,
Cenatac, Ptges3l, Ubac2, Fbxo28, Ehd1, Rbbp7, Ctu2, Orai3, Tubb3, Mark1, Ktn1, Reck, Tcf7l2, Rnf122, Kif23, Cirsr, Il20rb, Rufy4, B4galt5, Rps6kc1, Cldnd2, Cyth4, Nfkbid, Tle4, Mx1,
B3gnt7, Cox5a, Rfx7, Fam217a, Cxcr3, Apobec1, Ahr, Tdrp, Efcab5, Tuba1c, Yars2, Dnal1, Zfp24, Cibar1, Gid4, Elmod3, Prim2, Surf1, Gabbr1, Tpst2, Mcrip2, Rft1, Gnas, Fxyd1, Fgf13,
Ca12, Tbc1d19, Gusb, Plaur, Ninj2, Dusp16, B4galnt1, Lin9, Hrh2, Tnnt3, Slc16a1, Ubxn8, Pank1, Klk8, APOBEC3H, Sass6, Tmed1, Sgsh, Galk1, Map1lc3a, Agpat5, Pabpc4, Zfp296, Syngap1, Pkp4,
Rfc3, Bcat1, Emid1, Sdhd, Ckap2, Sppl3, Lad1, Fam241a, Ap1ar, Prrg4, Armcx4, Slc66a2, Slc25a5, Plxdc2, Matk, Mob2, Zfp354c, Tcp11l2, Ccdc28b, Mta1, Timm10, Atr, Wls, Pomt2, Zfp318,
Tmem9, Mgme1, Polr3h, Actr1b, Soat2, Mpv17l2, Mis18a, Klhl22, Prkar1a, Eva1b, Acp5, Mrm1, N4bp3, Gna15, Arhgdig, Pld3, Pheta2, Trit1, Abca2, Arrdc1, Prf1, Trpm1, Ermp1, Adipor1, Slc25a28,
Dync2li1, Sox5, Gatad2a, Cysltr2, Acad8, Ttc3, Nrde2, Bend4, Bbs7, Tmem237, Pola2, F12, Bace1, Plcg2, Pomgnt2, Timp2, Ggct, Slc18a1, Spata13, Ier3, Angptl4, Pltp, Lpxn, Egr3, Pus7,
Tmem203, Acd, Sirt3, Nr1d1, Zfp422, Eme1, Togaram1, Nudt12, Gprasp3, Tcirg1, Agrn, Chrnb1, Abr, Haao, Fam78b, Chst15, Coro2a, Tnfsf14, Atp5mc2, Il10rb, Rfx3, Ccnjl, H2az1, Cdc14a, Esrp2,
Hvcn1, Haus5, ZNF839, Anxa6, Ca2, Ccdc85c, Sema4g, Lrrc56, Pierce2, Meak7, Ccdc181, Rpgrip1, Abcd3, Sytl1, Rmnd5a, Plscr3, Uso1, Gpr65, Svbp, Themis, Slc19a1, Miga1, Pdcd6ip, Alad, Tmem138,
Id2, Cd48, Fars2, Spry4, Tmem221, Ptpn6, Fam185a, Zfhx3, Dennd3, Zdhhc12, Slc25a51, Taf1a, Cd320, Osbpl5, Wnt10b, Lclat1, Tmem243, Dus2, Il2rb, Ahdc1, Cd8a, Scart1, Nup42, Slc9a5, Wdr89,
Izumo4, Dnm2, Rnf130, Nubp1, Lactbl1, Slc14a1, Fndc3b, Gcnt4, SERHL2, Racgap1, Anxa2, Klrk1, Bag2, Strada, Npdc1, Otog, Ptpn4, Wnt8a, Crybg2, Idh3a, Tut4, Casz1, Trim23, Ift57, Cdip1,
Gpd1l, Fut7, Utf1, Qtrt2, Neu3, Cd3d, Slc44a2, Abcb10, Slc43a2, Sgk1, Fgr, Nmnat2, Endod1, Gzmb, Armcx2, Lca5, Ptprk, Ung, Kdg4, Nek8, Ikzf2, Golm1, Bsn, Rab8a, Dock5,
Actn2, Lztfl1, Tlr2, Sox12, Icosl, Rundc3b, Ganc, Blmh, Awat2, Ppp1r16a, Ampd2, Trp53i13, Arl6ip5, Mgat4b, Arhgap26, Map7d3, Sla, Ctxn1, Mideas, Nrbp2, Npepl1, Ahi1, Dlk2, Mturn, Clcn6,
Pold3, Padi2, Zdhhc8, Lamb3, Plek, Ctnnd2, Rom1, Abcb6, Clspn, Sugt1, Eng, Rbbp8, Traip, Fnbp1, Gosr1, Dyrk4, Pla2g15, Zfp385a, Anxa7, Plekha6, Tmem254, Ostf1, Incenp, Nbdy, Fcgrt,
Gria3, Tonsl, Tsen54, Acss1, Wdr48, Rfc5, Tubg1, Cenpq, Arl5c, Gnptg, Chpt1, Zbtb7a, Acsbg2, Cd3g, Fundc2, Ccdc50, Tmem131l, Hscb, Prkcb, Dcaf4, Tanc1, Crot, Agbl5, Pdgfb, Nt5e,
Trim37, Rbmx2, Ccdc85b, Pcdha6, Naf1, Ccdc102a, Hdgfl3, Cinp, Gadd45gip1, Gtpbp10, Ctsa, Tmem183a, Klhl23, Zswim6, Slc25a53, Ddx52, Pla1a, Rapgef4, Angptl2, Mrm3, Msh2, Wdhd1, Slamf7, Tmem160, Arhgap18,
Bad, Zmynd11, Cdc14b, Rgs3, Elk3, Slc25a33, Kifc3, Fam131b, Ulk3, Fam234a, LOC728392, Vangl2, Gmeb1, Tbx21, Cd160, Fam91a1, Ctdnep1, Snai3, Galns, Dmac1, Mvb12a, Camk2g, Zfp202, Ehd3, Zfp367,
Itgad, Lamc1, Man1a, Il6st, Stac2, Tent5a, Gramd1a, Diaph3, Nkg7, Cdkl4, Il12rb2, Akap1, Nsmaf, Map3k8, Dpy19l1, Clta, Mid1ip1, Nap1l1, Steap3, Pmaip1, Usp11, Nptn, Cripto, Ash2l, Peli1,
Ptk2b, Pdcd6, Cyp4v3, Slc43a1, Rrp15, Trim14, Ptpn14, Frmd4a, Mast3, Il18rap, Gfra1, Scpep1, Sntb2, Tmem176a, Pgap3, Pmepa1, Dnajc15, Carm1, Cmtm7, Dmwd, Dcps, Tmem256, Guf1, Hr, Gramd4,
Bmf, Bid, Zc3hav1l, Frrs1, Obscn, Serp2, Mcoln2, Cd72, Septin4, Rnaseh1, Cox5b, Krt35, Mmd, Zfp827, Tcp11, Aldh3b1, Fbxl19, Unkl, Zfp410, Rhbdd3, Septin11, Dnajc9, Ctnnbip1, Kctd12, Ppp3cc,
Map4k4, Fcho1, Ccl5, Adamtsl2, Hacd1, Rab8b, Lsm7, Abhd14a, Ift22, Terf2, Pde2a, Rbm22, Atraid, Ppm1n, Tns1, Slc12a4, Orai2, St7, Stx2, Piga, Ikzf3, Agl, Thtpa, Mthfd2l, Kcnh3,
Abcb1b, Map9, Egln3, Unk, Megf11, Lman1l, Poglut2, Pdlim7, Mtfmt, Dennd4a, Farsb, Sfxn4, Tmem40, Plxdc1, Fam107b, Bscl2, Nln, Nckap1, Slc25a4, Acsf2, Dennd4c, Zmiz2, Cxcr6, Gpr68, Tcf12,
Ly6d, Cul7, Nccrp1, Neurl2, Ephx1, Mipep, Lrrc8b, Fam204a, Baiap3, Sars2, Atp8b4, Tspan9, Bckdha, Syde2, Stk4, Prkch, Flot1, Fam124b, Ano8, Rgs18, Tet2, Garin3, Hdac4, Hcn4, Dhx34,
Rell2, Hexb, Emc3, Atg14, Cd79b, Ccdc157, Rnpep, Tsr3, H2aj, Smyd1, Sik1, Fam111a, Elovl7, Grifin, Pnpla2, Irag2, Mical1, Tbc1d5, Top2b, Chkb, Klf8, Il27ra, Ptch1, Rap1gap2, Bcl9l,
St3gal4, Pdcd5, Col23a1, Eif2a, Dhx57, Yeats2, Mtmr1, Trnp1, Map4k2, Gck, Sla2, Pou2f2, Pcgf6, Sec61b, Gadd45g, Myc, Qsox2, Pnpla7, Neurl3, Eomes, Lekr1, Dus3l, Smim24, Xrcc1, Clcf1, Ppic,
Slc27a6, Srsf12, Adck5, Zfp667, Pole3, Nrp2, Ddc, Cd86, Haus6, Cox8a, Fxyd7, Hsdl2, Zfta, Fbxo32, Pgam1, Ptprs, Zbed3, Spats2, H2az2, Gpc1, Ndufa10, SLC35E2B, Ppp1r35, Ccdc116, Extl2,
Tnfrsf21, Ttf2, Mios, Chchd7, Ric8b, Zcchc14, Aqp3, Cep85, Lin28b, Wdr19, Abtb3, Caprin2, Whr1, Cdk4, C2cd2, Celf5, Neil1, Plac8, Itgae, Lrrc59, Ccne1, Plekha4, Mospd1, Atp5if1, Ccdc138,
Acvr2b, Mettl8, Fam216a, Smyd2, Chst11, Slc1a5, Kif9, Slc37a2, Lyrm7, Kcnq5, Acaa2, Ahnak, Acadm, Zbtb8a, Plod2, Ptprc, Eef2k, Pidd1, Fosl2, Cd38, HLA-DMA, Smim3, Lpcat2, Dok1, Art4, Tsen34,
Slc12a7, Wdfy1, Tbkbp1, Hsh2d, Peak1, Errfi1, Dusp28, Slc35e3, Dalrd3, Lgalsl, Rictor, Spata24, Mef2a, Scfd2, Tm6sf1, Tfrc, Gfod1, Lst1, Lpar2, Sfi1, Map7d1, Sec11c, Nup93, Rnf167, Cfap96,
Cenpv, Zfp523, Gnpat, Naa20, Bend5, Ggt1, Agtr1a, Rab19, Parpbp, Adamts6, Rnf144a, Tlcd1, Tmem59l, Adam19, Mms19, Dmac2, Myo1f, Actg2, Dusp6, Rnase6, Zfyve19, Tuft1, Efcab7, Med30, Selenot,
Smap2, Cables1, Cip2a, Gpr55, Xrn2, Tmem171, Cep43, Gstt1, B3gnt5, Rasgef1b, Gpsm1, Cd3e, Tnfrsf9, Nod1, Nxn, Kiz, Sema6b, Vwa3b, Lypd6b, Eml5, Ydjc, Caskin2, Cenph, Aldh1b1, Tnfrsf1b,
Bivm, Psme1, ZNF444, Cd226, Actn3, Ceacam16, Cnksr3, Myo3b, Pld4, Bend3, Senp1, Ap3m2, Pank4, Vps13a, Furin, Cdc20, Ly75, Pim2, Hopx, Msto1, Nr4a2, ZNF184, Gtf2ird2, Slc35g1, Slc38a1,
Bcas3, Ipcef1, Mapre3, Chchd5, Fgf8, Bbof1, Slc26a11, Golm2, Cdk5rap2, Hid1, Fam149b, Zfp518b, Phkg2, Depdc1b, Stoml1, Mterf2, Elovl6, Dusp9, Sumo2, Sfxn3, Pygl, Dcaf15, Rpa2, Jpt1, Far1,
Slc35g2, Cd96, B3gnt9, Coasy, Mthfd1l, Cfap68, Brme1, Plekho1, Rarg, Zcwpw1, Adgrg3, Nme7, Gmnn, Cercam, Lima1, Dtx1, Serpini1, Perp, Pla2g12a, St3gal3, Slc37a4, Cad, Dyrk2, Pard6a, Sppl2b,
Basp1, Cxxc5, Prxl2c, Nxnl1, Nsmf, Dnaaf5, Zfp516, Eme2, Pigp, Alpk1, Kcnc1, Armc7, Ctsd, Aaas, Vps36, Gemin8, Ptprj, Mif, Hey1, Trp53i11, Tpbgl, Cd83, Spaca9, Irs2, Cd93,
Tctn1, Epsti1, Gch1, Ube4b, Sidt1, Parp1, Kcnip1, Mcm7, Pglyrp1, Mrps9, Atrnl1, L3mbtl2, Chsy1, Adcy7, Ctsc, Mgat4a, Kcna2, Rhoq, Adamts10, Dnaaf2, Cst7, Sorl1, Pakap, Phf21b, Armc9,
Rorc, Stat4, Osbpl6, Dnajc27, Spef1, Prdm6, Tasl, B4galt7, Hacl2
